Anguidine
Homo sapiens, Enrichr library LINCS L1000 Chem Pert Consensus Sigs

Set type: genes differentially expressed after treatment with a drug or compound
Resource: https://maayanlab.cloud/sigcom-lincs/#/Download

Up-regulated or higher (237):
ABAT, ACOT8, ACTG2, ADO, ANGPT1, ANKRD12, AOC1, ARHGAP15, ARID4B, ASCC3, ATF1, ATF3, ATF6, ATF7IP, AZU1, BAZ2B, BBOX1, BCL11B, BCL3, BEX3, BHLHE41, BIK, BIRC3, C3, CA2,
CAPN3, CCR7, CCT6B, CD1B, CD1E, CD69, CDH6, CDKN2AIP, CEBPD, CENPE, CEP350, CETN3, CFD, CGRRF1, CHD1, CHGB, CHMP4A, CIRBP, CLK4, CNOT4, COG4, COL1A2, COL6A3, CTNNAL1, CX3CR1,
CXCL10, CXCL3, CYP1A1, DDB2, DDX10, DDX56, DDX60, DENND1B, DHX29, DIAPH2, DNAJB2, DNAJC12, DOP1A, EDC3, EFNA1, EFNB2, EGR1, EGR2, EGR3, EIF2B2, ERAP2, ERBB4, ERCC5, ETS1, EVI2A,
FAM216A, FMO2, FOS, FOSB, FRY, GALE, GALNT7, GATM, GBP1, GEM, GSPT2, HCFC2, HES1, HMMR, IFI44, IFIH1, IFIT1, IFRD1, IFRD2, IKBKE, IL6ST, ING3, INTS6, IRS2, ISG15,
JMJD1C, JUN, JUNB, KDM5B, KLF6, KMO, KMT5B, KRCC1, KYNU, L1CAM, LGALS3, LGALS8, LIF, LIMA1, LPXN, LRRC17, LTF, LYST, MAL, MAPK1IP1L, MEIS2, METTL18, MRPL23, MRPS18A, MTMR2,
MTRR, NCALD, NCKAP1L, NFKB1, NFKB2, NFKBIA, NFKBIB, NFKBIE, NFU1, NOVA1, NR1D2, NR4A2, NR4A3, NREP, NSUN6, OASL, ODC1, ORC5, PAN2, PCF11, PDE9A, PEG3, PER1, PER2, PHLDA1,
PIBF1, PLA2G4C, PLXDC1, POLI, POLR2I, POT1, PPFIBP2, PRKCH, PRR4, PSME4, PSPC1, PTBP2, PTGER4, PTPN7, RASGRP1, RBKS, RCAN1, RCBTB2, REL, RELB, REXO5, ROBO1, RPL26L1, RPP38, RSRC2,
RWDD2B, SCAF8, SCG2, SCGB2A2, SDC4, SELE, SLC12A2, SLC16A6, SLC25A46, SLC2A6, SMC4, SNAPC1, SOBP, SOX9, SPATS2L, STAMBP, STAR, STATH, SUPT20H, SYNJ1, TAF7, TARP, TASOR, TBC1D31, TDRD7,
TERT, TESC, TEX10, TFF1, TFPI, THADA, TIPARP, TKTL1, TMEM135, TMEM176A, TMEM176B, TMEM260, TNC, TNFAIP2, TNFAIP3, TNFRSF12A, TOGARAM1, TOMM34, TOX, TP53, TP53BP1, TRMT13, TRMT1L, TSC22D1, TSPAN4,
TSPAN8, TUFT1, TUG1, UCHL3, VCAM1, VPS13B, WASHC4, WDR26, YTHDC1, ZFP36, ZNF451, ZNF804A

Down-regulated or lower (249):
LBH, MARCKSL1, POLR1D, EMP2, SPP1, PTP4A2, PEBP1, SLC33A1, KAZN, BST2, DCK, TSPAN13, PAPSS1, STOM, CD163, DSCC1, HSPA1A, SKP2, HECA, ATP2A2, RBPMS, CAPG, PLOD2, PPIC, SFN,
PYCR1, VLDLR, EIF4EBP1, GRAMD4, PSAP, SLC39A14, UNG, GNA11, SERPINB3, COL4A1, ITGB1BP1, IMPA2, ESR1, PTGIS, MXRA7, LAMP5, PIR, APOL1, TKT, CPM, TBC1D9, HEBP1, CD320, TBL1XR1, PTDSS1,
CYP4B1, CDK2AP1, RAB40B, MCM3, FGFR1, CBX7, TGFBI, KCNK1, GSTT1, SNX10, SPCS3, SPOCK1, MCUB, ADIRF, FN3KRP, SCD, MT1E, GCLM, PLTP, DTX4, LGMN, NBL1, MOCOS, FASTKD5, PSAT1,
NUCB1, HEBP2, FKBP9, BLVRA, CD9, MLEC, PITPNC1, SLC25A6, GRN, PAX5, SAR1A, MPZL1, TRAPPC3, RNF11, FUCA1, GOLM1, TRIB3, MMP12, CHST12, TMEM243, AIDA, NUCB2, CAV2, CAMKK2, SLC39A6,
CD74, SLBP, ARPP19, LPCAT1, MT1M, RPA1, GINS2, FKBP1A, TUBB, MMP1, P4HB, TIMELESS, NUP85, LAPTM4B, ALOX5AP, TMEM109, LRPAP1, TXNRD1, ALDH1A1, NARF, BACE2, CALU, NPTX2, SERPING1, HEXB,
TACSTD2, CTSH, MCM5, FAM3C, DESI2, RAB11A, SEL1L3, TMEM97, MPZL2, ENO2, SDC2, CRTAP, CTSB, PARP1, NDRG3, ATP6AP2, CBS, STMN1, GALNT3, MAT2A, DSTN, NAGA, STK25, FKBP11, LEPROT,
RUBCN, VAMP1, NXN, CPOX, ASNS, CRABP2, SEMA3C, MGST3, DKK1, KCTD12, TM9SF2, BCAP31, ID1, NUP43, C1QB, APLP2, OGG1, DPYSL2, TMEM230, KRT6A, CLP1, HMGB3, EBP, MSX1, PCNA,
MME, CD46, AMIGO2, PLBD1, HEPH, PDIA4, CTSL, LAPTM5, STX3, CYB5R3, LRP10, KANK2, ZDHHC7, RNF130, CHST15, IRAK1, CPT1A, RNASE1, NPC2, AKT1, TUSC3, HOXB2, FABP5, RASL11B, MEX3D,
SEMA3F, PRDX1, NCK2, TLE1, RCN2, SEC14L1, OLFM4, PHGDH, ZFP36L1, CBX1, GCHFR, TACC1, LMO2, B4GALT5, BLCAP, PRDX4, FCGRT, ASAH1, MCM6, GLO1, TMEM165, MTHFD2, TPST2, RPS6KA2, GINS1,
HERPUD1, REXO2, TFRC, GNPTAB, GPRC5A, GPD1L, ATP1B3, LMO4, TSPAN3, PDIA6, SLC1A5, LIPA, HNRNPAB, OPHN1, MT1X, POLE2, PERP, VKORC1, LPCAT4, TSEN34, SQLE, GDE1, SPON2, STK24
